# BRD-A19500257_geldanamycin_MCF7_24_h_0.12_um

Organism: Homo sapiens
Source: Harmonizome dataset LINCS L1000 CMAP Signatures of Differentially Expressed Genes for Small Molecules
Set type: small molecule perturbation
Association: gene-small molecule associations by differential expression of gene following small molecule perturbation
Measurement: gene expression by L1000 assay

Increased expression (102):
- GLUL (glutamate-ammonia ligase)
- HEXIM1 (HEXIM P-TEFb complex subunit 1)
- RPS27L (ribosomal protein S27 like)
- HMGCS1 (3-hydroxy-3-methylglutaryl-CoA synthase 1)
- VLDLR (very low density lipoprotein receptor)
- NR4A2 (nuclear receptor subfamily 4 group A member 2)
- DDX3Y (DEAD-box helicase 3 Y-linked)
- ABCC5 (ATP binding cassette subfamily C member 5)
- KLHL24 (kelch like family member 24)
- FOXO4 (forkhead box O4)
- CP (ceruloplasmin)
- ATP2A3 (ATPase sarcoplasmic/endoplasmic reticulum Ca2+ transporting 3)
- HSPA1A (heat shock protein family A (Hsp70) member 1A)
- HIVEP2 (HIVEP zinc finger 2)
- SLC38A1 (solute carrier family 38 member 1)
- TSPAN6 (tetraspanin 6)
- ARHGEF3 (Rho guanine nucleotide exchange factor 3)
- SLC16A3 (solute carrier family 16 member 3)
- ZNF91 (zinc finger protein 91)
- DAZAP2 (DAZ associated protein 2)
- SLPI (secretory leukocyte peptidase inhibitor)
- ADI1 (acireductone dioxygenase 1)
- S100P (S100 calcium binding protein P)
- HLA-E (major histocompatibility complex, class I, E)
- COL1A1 (collagen type I alpha 1 chain)
- P4HA1 (prolyl 4-hydroxylase subunit alpha 1)
- SCNN1A (sodium channel epithelial 1 subunit alpha)
- EFCAB14 (EF-hand calcium binding domain 14)
- OBSL1 (obscurin like cytoskeletal adaptor 1)
- XIST (X inactive specific transcript)
- SCGB1A1 (secretoglobin family 1A member 1)
- AGR2 (anterior gradient 2, protein disulphide isomerase family member)
- TXNIP (thioredoxin interacting protein)
- CAP2 (cyclase associated actin cytoskeleton regulatory protein 2)
- BID (BH3 interacting domain death agonist)
- HMGCR (3-hydroxy-3-methylglutaryl-CoA reductase)
- SLC2A10 (solute carrier family 2 member 10)
- FBN2 (fibrillin 2)
- BNIP3L (BCL2 interacting protein 3 like)
- EIF4B (eukaryotic translation initiation factor 4B)
- WIPI1 (WD repeat domain, phosphoinositide interacting 1)
- RPL31 (ribosomal protein L31)
- NFE2L1 (NFE2 like bZIP transcription factor 1)
- CCNG2 (cyclin G2)
- CDH3 (cadherin 3)
- PDCD4 (programmed cell death 4)
- GULP1 (GULP PTB domain containing engulfment adaptor 1)
- FTH1 (ferritin heavy chain 1)
- PRSS8 (serine protease 8)
- AKR1C2 (aldo-keto reductase family 1 member C2)
- PNRC1 (proline rich nuclear receptor coactivator 1)
- STC1 (stanniocalcin 1)
- PPBP (pro-platelet basic protein)
- HBP1 (HMG-box transcription factor 1)
- MB (myoglobin)
- TAPBP (TAP binding protein)
- HSPE1 (heat shock protein family E (Hsp10) member 1)
- CRYZ (crystallin zeta)
- AKR1C1 (aldo-keto reductase family 1 member C1)
- DNAJC12 (DnaJ heat shock protein family (Hsp40) member C12)
- SELENBP1 (selenium binding protein 1)
- SDCBP (syndecan binding protein)
- 1060P11.3
- CCN2 (cellular communication network factor 2)
- SARAF (store-operated calcium entry associated regulatory factor)
- DDIT4 (DNA damage inducible transcript 4)
- FXR1 (FMR1 autosomal homolog 1)
- SAT1 (spermidine/spermine N1-acetyltransferase 1)
- GOLPH3L (golgi phosphoprotein 3 like)
- STOM (stomatin)
- SF3B1 (splicing factor 3b subunit 1)
- TGFBI (transforming growth factor beta induced)
- UBE2H (ubiquitin conjugating enzyme E2 H)
- CLIC5 (CLIC family member 5)
- PODXL (podocalyxin like)
- HPGD (15-hydroxyprostaglandin dehydrogenase)
- LIMCH1 (LIM and calponin homology domains 1)
- SERPINA5 (serpin family A member 5)
- TFPI2 (tissue factor pathway inhibitor 2)
- WFDC2 (WAP four-disulfide core domain 2)
- SYT17 (synaptotagmin 17)
- CEACAM6 (CEA cell adhesion molecule 6)
- PEG10 (paternally expressed 10)
- YPEL5 (yippee like 5)
- TNNT1 (troponin T1, slow skeletal type)
- GNAI1 (G protein subunit alpha i1)
- SCAMP1 (secretory carrier membrane protein 1)
- INSR (insulin receptor)
- MAP7 (microtubule associated protein 7)
- H2AC6 (H2A clustered histone 6)
- COL3A1 (collagen type III alpha 1 chain)
- CDKN1C (cyclin dependent kinase inhibitor 1C)
- ERBB2 (erb-b2 receptor tyrosine kinase 2)
- SNHG32 (small nucleolar RNA host gene 32)
- QPRT (quinolinate phosphoribosyltransferase)
- LOXL2 (lysyl oxidase like 2)
- NBR1 (NBR1 autophagy cargo receptor)
- ATP9A (ATPase phospholipid transporting 9A)
- PIK3R3 (phosphoinositide-3-kinase regulatory subunit 3)
- TSPAN1 (tetraspanin 1)
- MKNK2 (MAPK interacting serine/threonine kinase 2)
- IGF2BP3 (insulin like growth factor 2 mRNA binding protein 3)

Decreased expression (88):
ACSL1, ACTN1, ANPEP, ASF1B, BRCA1, C5AR1, CA2, CCNE2, CDC25A, CDC45, CDC6, CDK2, CENPU, CHN1, CSTA, CTNNAL1, CTPS1, CXCL2, DEGS1, DHFR, DONSON, DSCC1, DTL, EIF5A, ENO1,
EREG, ETV1, EZH2, F12, FABP5, FANCI, FEN1, FGR, FXYD6, GART, GINS1, GINS2, IFI44L, INPP4B, JAG1, KCTD12, KDM5D, LGALS3, LOXL1, LRRC17, MCM10, MCM2, MCM3, MCM4, MCM6,
MELK, MTHFD1, MX1, MYBL1, MYBL2, NME1, NXT1, OAT, PAFAH1B3, PCNA, PDGFRA, PDSS1, PHLDA2, PNP, PPA1, PPP3CA, PRIM1, PYCR1, RANBP1, RBBP8, RFC2, RRM2, RRS1, RUFY3, SFN,
SLBP, SLC27A2, SLC37A4, SMAD1, SNAI2, TIAM1, TIPIN, TLCD3A, TSEN2, TUBA4A, TUBB2A, UBR7, USP18
